ZMAT4 SIRNA T47D HUMAN GSE79586 RNASEQ DOWN
Homo sapiens, ChEA3 benchmark signatures

Content: genes that go down after a single transcription factor is knocked out, knocked down or overexpressed (GEO study)

Genes (222):
ZWINT, PSMD2, RRM1, SRSF3, PTMA, SEMA3C, TPX2, SQLE, CENPF, PPP1CC, MAGED1, H2AZ2, RACGAP1, DHCR24, ECT2, PSME3, H2AX, KCTD3, PDXK, IL6ST, NOLC1, FADS1, MT-ND1, HNRNPUL1, CIT,
ASPM, GNG11, RERG, SERPINA1, RAN, TSPO, TPM3, TOMM20, MCM7, LMNB1, ATAD2, TUBA1A, SRSF2, CFB, SRSF1, HNRNPK, TUBB2A, TAGLN2, TMSB10, DEK, TFF3, HNRNPA2B1, ASAH1, TPD52L2, OLFML3,
PRRC2A, SUMO2, PHB1, PTPRA, RBBP7, FAM8A1, SMG7, PIP, HSPB8, TTC3, DDX39B, GLUL, THBS1, CCT5, COPB2, TMPO, MT-ND2, MTATP6P1, WSB2, CFL1, CBX3, CANT1, HNRNPUL2-BSCL2, MGP, HNRNPA1,
FLNA, HNRNPUL2, PPP1R12A, JPT2, MAGED2, NUSAP1, IDI1, SOD2, TUBG1, HSP90AA1, MTHFD1, SPAG5, COX8A, SNRPB, ARF1, ZNF207, ESYT1, PARP1, LARP1, CALR, SERPINA6, AGR2, FANCI, FEN1, BIRC5,
ACLY, PAFAH1B2, TOP2A, CALM3, DHTKD1, IPO9, TUBB4B, TYMS, B4GALT1, MYBL2, PCNA, MT-ND5, MBNL1, CCNB1, ANXA6, MKI67, FDPS, NUCKS1, CKAP5, MT-ATP6, GNB4, CSE1L, TMEM97, BRI3BP, EIF4A1,
DHFR, UBB, MCM3, POLD2, PGR, MT-ATP8, HMGN2, DYNLL1, COPG1, TK1, CDK1, XRCC5, MT-ND3, KIF11, PIK3CA, EID1, ZCRB1, RRM2, EIF4H, RBMX, CDCA5, FLII, MT-CO3, HACD3, HSPA8,
PSMC3, MT-CYB, PRC1, NCAPD3, MT-CO2, SLC22A5, TUBA1B, HMGB1, NEK9, HNRNPL, CAPNS1, EIF3CL, ANAPC5, ARFGEF2, GATA3, WWC3, EFHD1, CTNND1, ANXA7, ENO1, NONO, DARS2, PPIA, MIMS2, PCYT1A,
TUBA1C, HNRNPH1, KNTC1, FOXM1, CALM2, MT-ND4L, SFXN2, MT-ND4, CALM1, SMC2, PCLAF, GINS2, PREX1, ACTL6A, TIMELESS, MAT2A, MCCC2, SMC1A, EWSR1, MCM4, SMC4, ACTB, IGFBP4, SRP68, COPA,
EFEMP1, WDR45B, AGR3, CD24, DYNC2I2, SLC35A2, RBM25, FUS, SET, COPZ1, AZGP1, TMEM106C, HMMR, RDX, SFPQ, KIF20A, TSPAN13, IGFBP5, RCN2, TKFC, MT-CO1, PRP4K
